# CPC013 PC3 6H-cd 01333-10.0

Organism: Homo sapiens
Source: Enrichr library LINCS L1000 Chem Pert
Set type: genes differentially expressed after treatment with a drug or compound
Resource: https://clue.io/

Up-regulated or higher (13):
- CAPRIN1 (cell cycle associated protein 1)
- DICER1 (dicer 1, ribonuclease III)
- DNTTIP2 (deoxynucleotidyltransferase terminal interacting protein 2)
- DYNC1LI2 (dynein cytoplasmic 1 light intermediate chain 2)
- HSP90B1 (heat shock protein 90 beta family member 1)
- HSPH1 (heat shock protein family H (Hsp110) member 1)
- IDUA (alpha-L-iduronidase)
- JMJD7 (jumonji domain containing 7)
- PHGDH (phosphoglycerate dehydrogenase)
- PTK2B (protein tyrosine kinase 2 beta)
- RITA1 (RBPJ interacting and tubulin associated 1)
- SMC1A (structural maintenance of chromosomes 1A)
- VIPAS39 (VPS33B interacting protein, apical-basolateral polarity regulator, spe-39 homolog)

Down-regulated or lower (26):
- ACSBG1 (acyl-CoA synthetase bubblegum family member 1)
- AHR (aryl hydrocarbon receptor)
- AQP1 (aquaporin 1 (Colton blood group))
- ARID5B (AT-rich interaction domain 5B)
- ARTN (artemin)
- ATF1 (activating transcription factor 1)
- ATP2B1 (ATPase plasma membrane Ca2+ transporting 1)
- AURKA (aurora kinase A)
- CALM1 (calmodulin 1)
- CAV1 (caveolin 1)
- CAV2 (caveolin 2)
- CCDC33 (coiled-coil domain containing 33)
- CCDC40 (coiled-coil domain 40 molecular ruler complex subunit)
- CCL18 (C-C motif chemokine ligand 18)
- CENPS (centromere protein S)
- CHMP1B (charged multivesicular body protein 1B)
- CTTN (cortactin)
- DLEC1 (DLEC1 cilia and flagella associated protein)
- ERG (ETS transcription factor ERG)
- ETF1 (eukaryotic translation termination factor 1)
- HNRNPH3 (heterogeneous nuclear ribonucleoprotein H3)
- INTS3 (integrator complex subunit 3)
- LINC00574 (long independently transcribed non-coding RNA 574)
- NALF2 (NALCN channel auxiliary factor 2)
- NOS3 (nitric oxide synthase 3)
- PPIL2 (peptidylprolyl isomerase like 2)
